Organism: Homo sapiens
Source: Enrichr library Sciplex Drug Perturbation Signatures 2025
Set type: genes differentially expressed after treatment with a drug or compound
Resource: https://jaspar.elixir.no/

Up-regulated or higher (498):
AAK1, ABAT, ABCC1, ABCC5, ABHD17C, ABHD2, ABI2, ACSS2, ADAMTS19, AFF1, AGPAT3, AGR2, AHDC1, AKIRIN2, AKR1C2, ALCAM, AMBRA1, ANXA3, AOPEP, AP1S3, AP2S1, API5, APOD, AQR, ARF1,
ARHGEF28, ARHGEF3, ARID2, ATAD2B, ATOSA, ATP1A4, ATP2B4, ATP2C1, ATP5MJ, ATP6V1G1, ATP6V1H, ATRNL1, ATXN1, ATXN7, AVL9, BCAS2, BCL2L1, BLVRB, CA2, CALCR, CALM1, CAND1, CAPN1, CAPN8, CAV1,
CCDC57, CD9, CDK13, CDK5RAP1, CELF1, CELSR2, CEMIP2, CENPN, CES2, CLIC4, CLIP1, CNKSR3, CNOT1, COG5, COL21A1, COL5A1, COX6C, CPE, CPEB4, CPNE3, CSRP1, CST3, CSTPP1, CTBP2, CTNNA3,
CYB561, CYP1B1, DCAF11, DCAF4, DCDC2, DDAH1, DECR1, DENND4C, DEPTOR, DHCR7, DIP2A, DMGDH, DNAAF2, DNMBP, DPP9, DRAM1, DSCAM, DST, DSTN, DTNA, DUSP16, EEIG1, EEIG2, EIF2AK3, EIF2AK4,
EIF4G3, ELAPOR1, ELOF1, ELOVL5, ELP2, EMC3, ENSA, ENTREP1, EPB41L5, ERBB3, ERBB4, ERCC1, ERGIC1, ERRFI1, ESR1, ESRP1, ETFA, ETV6, FAM107B, FAM241A, FAXDC2, FBXO34, FBXW11, FCHSD2, FGF12,
FHIP1A, FHIT, FLNB, FNBP1, FOSL2, GAB2, GALNT15, GAPVD1, GCH1, GDE1, GLCCI1, GLE1, GMPPA, GNA14, GOLGA2, GOLGA8B, GOLM2, GPD2, GPR137C, GPRC5A, GRHL2, GSN, GXYLT1, H2AC6, H2BC5,
H2BC6, H2BC8, H3C4, HACD2, HEATR5B, HECW2, HERC1, HIBADH, HIF1A, HIVEP2, HIVEP3, HS3ST3A1, HS6ST3, IARS1, IDI1, IGF1R, IGFBP5, IP6K2, IQCB1, IQCN, IRS1, ITGAV, ITGB5, JAK1, JMJD1C,
KDM4C, KHDC4, KIDINS220, KIF1B, KLF6, KLF7, KLK11, KRT18, KRT8, KSR2, LAMA5, LARGE1, LARP4, LARP4B, LDHD, LGALS12, LGALS3, LGR4, LITAF, LMBRD1, LMNA, LONP2, LONRF2, LPCAT1, LPP,
LURAP1L, MACC1, MACF1, MACROD2, MACROH2A1, MALRD1, MAML3, MAN1A2, MAP3K7, MAP4, MARK2, MB21D2, MBNL1, MBNL2, MBOAT1, MED23, MEIS1, MFSD11, MGLL, MIA3, MKNK2, MLPH, MLXIP, MORF4L2, MPZL3,
MRPL13, MRPL3, MSI2, MXD1, MXD4, MYLIP, MYO9A, N4BP2L2, NAALADL2, NAP1L1, NCKAP1, NCOA3, NCOA4, NEDD9, NEMF, NFAT5, NFATC3, NFE2L1, NFE2L2, NINL, NMD3, NPC1, NPNT, NPY1R, NQO1,
NR2F2, NR3C1, NUCB2, NUFIP2, NUMA1, NXNL2, OSBPL8, OSGIN2, OTUD7B, OXR1, P4HTM, PABPC1, PACS1, PALLD, PALS1, PAPSS2, PARD6B, PARP4, PBX1, PCDHB16, PCYOX1, PDCD4, PDE7A, PDE8A, PDLIM5,
PDZRN3, PER2, PERP, PGCKA1, PHC3, PHF21A, PHIP, PIK3R1, PIP4K2A, PIP5K1A, PJA2, PKN1, PLEKHM2, PLIN3, PLOD2, PLXDC2, POGZ, POLR2A, PPARG, PPM1B, PPM1D, PPP1R13B, PPP1R14B, PPP2R2A, PPP6C,
PRAG1, PREPL, PRICKLE2, PRKCH, PRR12, PRSS23, PRUNE1, PSMA3, PSMA6, PSMC6, PSME4, PTMS, QSOX1, RAB10, RAB11FIP1, RAB1A, RAB21, RAB31, RAB5A, RABEP1, RABGAP1, RAD23B, RAP1B, RASGEF1B, RBM6,
RBPJ, RDX, REEP3, RERE, RGS22, RGS6, RHBDD2, RHOBTB3, RHPN2, RINT1, RMND1, RMND5B, RNASEK, RNF115, RNF13, RNF19A, RPL28, RPL30, RPL32, RPLP0, RPS17, RPS21, RPS27, RPS28, RPS4X,
RPS7, RPSA, RSL24D1, RTF1, RTN4, S100A14, SAMD4B, SARS2, SASH1, SECISBP2L, SEMA3C, SEPTIN9, SFTPA2, SFXN2, SGMS1, SH3KBP1, SH3YL1, SHTN1, SINHCAF, SIRT1, SLC16A6, SLC25A25, SLC26A2, SLC37A1, SLC43A2,
SLC44A2, SLC6A6, SLC7A2, SLC9A1, SLMAP, SMCHD1, SMIM14, SMYD3, SND1, SNX29, SOCS4, SORT1, SPAG1, SPAG9, SPATS2, SPINT2, SPRED2, SPTAN1, SPTSSB, SRGAP1, SSBP2, SSH2, ST7L, STAG2, STARD13,
STC1, STC2, STK38, STUB1, STX12, STXBP3, SULF2, SUMO2, SYBU, SYNCRIP, SYT10, SYTL2, SYTL4, TAF7, TANGO6, TAOK3, TBC1D15, TBC1D2B, TBC1D9, TBCA, TCF12, TEX14, TFF1, THRB, TIMP2,
TIMP3, TIPARP, TLK2, TMBIM6, TMCC1, TMED10, TMED3, TMEM117, TMEM135, TMEM164, TMEM263, TNKS2, TNRC6B, TNRC6C, TOB1, TOMM70, TPD52L1, TPM4, TRAFD1, TRAPPC1, TRERF1, TRIM37, TRMT11, TRPS1, TSC22D1,
TSC22D2, TTC6, TTLL11, TUBD1, TUFT1, TXNIP, TXNRD1, UBE2H, UBE2R2, UBE3A, UBL4A, UGCG, UGDH, USP15, USP22, USP32, USP34, VAV3, VCL, VEZT, VGLL4, VMP1, WASF2, WASHC4, WDR37,
WDR45, WDR47, WDR59, WIPF1, WWTR1, XRN1, YLPM1, YTHDF3, YWHAG, YWHAZ, ZDHHC9, ZFR, ZHX2, ZIC1, ZKSCAN1, ZNF217, ZNF367, ZNF680, ZNF703, ZNF706, ZNF804B, ZSCAN5A, ZSWIM6

Down-regulated or lower (498):
ABR, ABTB2, ACBD6, ACTG1, ACTN1, ADAM10, ADAR, ADGRG6, ADIPOR2, ADNP, AFG2A, AGAP1, AGO2, AHCYL2, AKAP10, AKAP11, AKAP13, AKAP8L, ALMS1, ANK3, ANKFY1, ANKRD13D, ANKRD26, ANKS1B, ANLN,
ANP32B, AP2M1, APBB2, APPBP2, APRT, AREG, ARFGEF3, ARHGAP11B, ARHGAP35, ARID1B, ARID4B, ARIH1, ARL15, ARPC2, ASAP1, ASCC3, ASH1L, ASPM, ATAD2, ATP2B1, ATP9A, BAZ1A, BCAS3, BCL2, BCLAF1,
BICD1, BLTP2, BMP7, BMPR2, BPTF, BRCA2, BRIP1, BST2, BTAF1, BTBD3, BTRC, BUB1, CACNG4, CACUL1, CALR, CALU, CANX, CASK, CBFA2T3, CBFB, CBX3, CCDC47, CCND1, CCNF, CCNY,
CCT2, CD24, CD81, CDK5RAP2, CDPF1, CDV3, CENPB, CENPE, CENPF, CENPP, CERS6, CFAP44, CFDP1, CHD4, CHLSN, CKAP5, CLDN7, CLTC, CMSS1, COBLL1, COL18A1, COL4A5, COMMD10, COX8A, CSAD,
CSNK1A1, CSNK2A2, CTCF, CTNND2, CTSD, CUEDC1, CUL3, CYRIB, DBNDD1, DCAF7, DDX17, DDX24, DGKH, DHDDS, DHTKD1, DHX9, DNAH14, DNAJA3, DNAJC5, DPY19L4, DYNC1H1, DYRK1A, ECE1, EDF1, EEA1,
EEF1D, EEF2, EFNA5, EHBP1, EIF2AK2, EIF5, EIF5AL1, ELK4, EML4, EMP2, ENO1, EPCAM, EPRS1, ETF1, EVI5, EVL, EXD3, EXOC4, EYA2, EZH2, FAF1, FAM120A, FANCA, FANCD2, FANCM,
FARS2, FBXL18, FBXL20, FCHO2, FGF13, FLNA, FOXK1, FOXP1, FRMD5, GAN, GAPDH, GCC2, GDI2, GFRA1, GIPC1, GLI3, GLYR1, GNA12, GNAQ, GOLGA4, GPATCH2, GRB2, GSE1, GSPT1, GTF2IRD1,
H1-10, H2AJ, H3-3B, HDAC2, HELZ2, HERC6, HIP1, HM13, HMGN1, HNRNPAB, HNRNPD, HNRNPU, HOOK2, HSP90AA1, HSPA5, IDH2, IFI27, IFI6, IFITM3, IMMP2L, INPP4B, INSR, IQGAP1, ISG15, ITGB1,
JARID2, KDM2A, KDM5B, KIAA0232, KIF13A, KIF14, KIF22, KNL1, KPNB1, KRT19, KYNU, LARP1B, LCOR, LGALS3BP, LIMK2, LLGL2, LMNB1, LMX1B, LRIF1, MAGI3, MBD4, MCM10, MCM3AP, MCMBP, MEPCE,
METTL15, METTL8, MGAT5, MGP, MIS18BP1, MKI67, MON2, MROH1, MRTFB, MSH3, MTCL2, MTDH, MTHFD1, MYBL2, MYL6, MYO5A, N4BP3, NBAS, NCKAP5, NCOA6, NCOR2, NDUFV3, NF1, NFATC2, NFATC2IP,
NFIB, NHERF1, NHP2, NHSL1, NIN, NIPBL, NOLC1, NONO, NOP53, NOP56, NOS1AP, NOTCH3, NPAS3, NRDC, NRIP1, NSD1, NSMCE2, NTN1, NUCKS1, NUMB, NUP160, NUP214, OAS3, OPA3, OSBPL10,
PACS2, PAICS, PAN3, PARD3, PARP1, PARP14, PAWR, PBX3, PCCA, PCDH7, PCSK6, PDIA3, PEAK1, PFKFB3, PI4KA, PIEZO1, PIK3CB, PIKFYVE, PKP4, PLCB1, PLK2, POLE, POLE2, POTEF, PPDPF,
PPIB, PPM1E, PPM1G, PPP1R12B, PPP2CB, PPP2R5E, PPP3CA, PPP6R2, PPP6R3, PRIM2, PRKAG1, PRKAR1B, PRKD2, PRKDC, PRLR, PRPF3, PRR11, PRRC2B, PRRC2C, PTGES2, PTGES3, PTMA, PTPRA, PTPRG, PTRH2,
PUM2, PUS7, QSER1, R3HDM2, RAB11FIP3, RAB2A, RAB7A, RAB8A, RABL6, RAD18, RAD21, RAD51B, RANBP17, RARS1, RBBP6, RBM3, RBPMS, RCOR1, REST, REV3L, RFWD3, RICTOR, RIGI, RNF121, RNF213,
RNGTT, RNPS1, ROCK2, RPL11, RPL18, RPL23, RPL3, RPL31, RPL35A, RPL38, RPL39, RPL4, RPLP1, RPRD2, RPS12, RPS18, RPS2, RPS29, RPS6, RPS6KA5, RPS8, RRM2, SACK1B, SBNO1, SCAI,
SCAMP2, SCARB2, SCD, SCD5, SERBP1, SERINC5, SERPINA3, SET, SFPQ, SFSWAP, SFXN1, SGCG, SHANK2, SHISA9, SHROOM2, SIDT1, SIL1, SIN3A, SIPA1L1, SKA2, SKI, SLC24A3, SLC27A4, SLC30A5, SLC39A6,
SLCO3A1, SLX4IP, SMARCA4, SMC4, SNX8, SON, SPIDR, SPTBN1, SQLE, SQSTM1, SRBD1, SRPK1, SRPK2, SRRM1, STAT1, STK24, STMN1, STRBP, STXBP1, SUGP2, SUPT16H, SYAP1, SYNE2, TACC3, TANC2,
TASOR2, TBC1D1, TBCD, TBL1XR1, TCERG1, TCF7L2, TEAD1, TET2, TGOLN2, THOC2, THSD4, TLN1, TMEM150C, TMEM178B, TMEM245, TNPO1, TOB2, TOM1L2, TOMM20, TOP1, TPI1, TPM3, TPR, TPX2, TRAPPC9,
TRIM56, TRIP11, TTLL10, TUBA1B, TUBB, TUFM, TXN2, UACA, UBB, UBE2E2, UBE2G1, UBE3C, UBR4, UBR5, UBTF, UNK, URI1, USP3, UVRAG, VARS1, VAV2, VIRMA, VPS13B, VPS53, VPS72,
VTA1, VTI1A, WAPL, WDR73, WNK1, WWC1, WWOX, XPO4, XPO5, XRCC5, YWHAE, YY1, ZBTB2, ZBTB7A, ZC3H7A, ZC3HAV1, ZFP36L1, ZFP64, ZNF292, ZNF407, ZNF609, ZNF638, ZNRF1

Gene set: MCF7 MOMELOTINIB 1ΜM 24H
